# CPC006 H1299 6H-chr 2797-80.0

Organism: Homo sapiens
Source: Enrichr library LINCS L1000 Chem Pert
Set type: genes differentially expressed after treatment with a drug or compound
Resource: https://clue.io/

Up-regulated or higher (84):
FADS1, ATP6V0E1, GK2, ARID5A, MAP4K5, CARMIL1, HOMER2, ARL6IP1, LAP3, INHBE, DYNC2LI1, CEP76, UBQLN2, ACTG1, EFCAB11, HBB, ATXN2L, HAVCR1, ANXA7, SNCA, ITPR1, HSD17B11, ERLIN1, DTNA, SMNDC1,
C11ORF48, EML4, FOXC2, ARID5B, SLC27A3, CDH3, APOE, UTP25, ADH5, HAX1, APEH, HDAC6, PTMA, COPS8, CCL25, ZNF821, CA14, CRYGA, APOOL, DR1, ADCY2, EPOR, ANXA2P2, C2CD5, CEP83,
PPP1R9A, DPF2, SLC5A6, DDR2, CDHR1, TFDP2, MNAT1, BMP15, CTF1, MOCS2, NIPSNAP1, ANP32A, GRID2, PNOC, CHD8, PTK2B, EPAS1, FOXN3, JPT2, BID, CCL2, TBC1D9B, ARID4B, COL8A2, BCLAF1,
UNC93B1, ARHGAP25, JUN, AKIRIN2-AS1, CA4, GAL3ST1, HTATSF1, NRG1, CD244

Down-regulated or lower (51):
ALOX5AP, CIB2, AHNAK, XPO7, HPCAL4, GAP43, AIMP2, EDNRA, BIRC3, CAPZA2, DRD1, MELK, TNFRSF25, DSCR4, ATXN7L1, TEF, CYP1A2, ARID1A, CREB3L1, HBS1L, NR0B1, DPYD, NALF2, ZSCAN2, AGRN,
ATP6V0C, CCHCR1, CDKN2D, SLC25A16, NOL3, ST3GAL6, EGFR, HNRNPH2, ALDH3B1, RASA3, ASGR2, TRAPPC3, ABHD2, GPRASP3, ZSCAN18, AKT3, BIN3, PMPCA, ERG, HSPH1, CYLD, PPIG, DAG1, AFF1, CD86,
MTERF3
